Organism: Homo sapiens
Source: CM4AI KOLF21J CRISPRi Gene Perturbation Atlas, Harmonizome

Up-regulated genes (272):
CLIP2, ELOA, MEIS1, GJB5, BEST3, RPL3L, ASB12, SLC22A9, DCAF13, LSG1, PLA2G2C, TBPL2, GPR21, GTF2H4, GLT6D1, ARL9, SLC22A14, DNAJA1, GSN, IRAG2, OAS1, HCRTR2, PPP1R14C, GOT1L1, P2RX1,
USP49, TRIM25, PSMA2, GPR12, TGFA, RPL36A, HAL, CHST5, SLC34A2, CBLN3, DIPK1B, SFXN3, MYH7B, CFAP45, LGALS4, RAD21L1, NUTM2D, LRRC25, RAB26, IL11, NME5, ATP6AP1, CSRP3, NUDT18, SLC7A13,
TCEA3, TIMP2, KCNK4, DSCAML1, KRT86, GGT5, BARX1, NUTM2B, CLDN16, CXCR6, CALHM5, IGF2R, CCNI2, MICAL1, PCDHGB6, H3-5, MTCL1, TIGD3, CALML6, ETV6, SP6, CPHXL, LRRC72, SRBD1, IZUMO1,
FRK, RELL1, VWA2, RFPL2, PRPSAP2, PLET1, SLAMF6, GMNC, LILRB3, TMEM81, TGM2, ADGRA1, TCAP, CAMK1G, SPDYE11, GLIPR1L2, PGBDF, CDC73, CIMIP2A, ZMAT2, TAF7L, B3GNT7, GPR26, TP63, SEMA3G,
TMPRSS11A, F5, MRPS5, SLC25A36, STARD6, RTBDN, CCDC17, SPATA31H1, CIAO2B, ADGRL2, PADI1, CSTA, C21orf91, GH1, DOK2, UMODL1, EVPL, ZNF804A, TNFRSF6B, SRSF7, BORCS8, MSR1, C1QTNF7, DNAJC5G, AMER2,
SSBP4, ERFL, GSTT2, GAB4, FBXO39, SLC17A3, FMO3, FAAP100, SGO2, GPAT3, PCDHGA4, H2AC1, PSME1, BIN1, AGAP2, PLCH2, FGF9, MUC5B, SGK3, CASKIN1, OLAH, GIN1, PTH1R, GZMK, H3C13,
EXOC3L2, VLDLR, BFSP2, MRPL9, TM4SF20, C2orf78, SF3B4, CASQ1, ERAS, SOX30, IL4R, SDSL, NRSN1, GYS2, OTOR, TMED1, TMCO6, C3orf52, SPINT3, ATOH7, FKBP3, ETS1, CNR2, TMEM235, PSAP,
ANKRD2, FDXACB1, KCNK9, ADAM18, HPGDS, NAALADL2, CIMIP2C, P2RY11, PODNL1, ABCC9, EMILIN1, IL17B, GRAPL, CHRNB2, SLC75A1, SCAI, LOC114841035, GH2, TSSK6, FAM209B, RALGPS2, SPTSSB, ENTPD8, REC114, C10orf105,
AVPR2, OXGR1, EPHA10, CARNS1, PTPN3, KLRF1, TMEM225B, PLEKHH3, DDC, SPEF1, HAO2, DUSP14, SLC38A3, SLC22A8, ZNF534, TRIM74, FABP4, AKR1C8, CD247, PRM1, SHFL, CD163, EDN3, SLC6A3, TNFRSF13B,
PRF1, LGALS7B, IZUMO4, PRSS50, TMPRSS11F, MAMLD1, PTP4A1, S100A14, FAM133A, RTL8B, PCDHA7, ADRA1B, GOLGA8T, KLHL6, KISS1R, GPD1, GREM1, AFG3L2, OOSP1, TMEM125, DYRK2, TSR3, CHMP2A, CIPC, CCN5,
LRRC14B, QTRT2, USP15, NUP42, F13B, LCN12, SSR3, GNPNAT1, CLDN24, IMPG1, GNAT3, DDIT4L, STYXL2, NT5C1A, NEDD4L, CBY2, XAF1, GPR37L1, TRIM7, KCNA5, IHO1, TNPO1

Silenced gene: CDC42EP4
